BRD-K18532833
Homo sapiens, Harmonizome dataset LINCS L1000 CMAP Chemical Perturbation Consensus Signatures

Set type: small molecule perturbation
Association: gene-small molecule associations by differential expression of gene following small molecule perturbation
Measurement: gene expression by L1000 assay

Increased expression (8):
CPB1, CRISP3, TBP, ALDH8A1, ENTREP3, B4GALT5, CRISP2, RHD

Decreased expression (12):
- CLTC (clathrin heavy chain)
- ADH5 (alcohol dehydrogenase 5 (class III), chi polypeptide)
- PPP3CA (protein phosphatase 3 catalytic subunit alpha)
- EIF5 (eukaryotic translation initiation factor 5)
- CGB3 (chorionic gonadotropin subunit beta 3)
- POU3F1 (POU class 3 homeobox 1)
- NFATC3 (nuclear factor of activated T cells 3)
- NAGPA (N-acetylglucosamine-1-phosphodiester alpha-N-acetylglucosaminidase)
- SPINK4 (serine peptidase inhibitor Kazal type 4)
- HRH3 (histamine receptor H3)
- MARK2 (microtubule affinity regulating kinase 2)
- FBXL12 (F-box and leucine rich repeat protein 12)
